Set: BCX 1470
Species: Homo sapiens
Database: Harmonizome dataset DeepCoverMOA Drug Mechanisms of Action
Link: https://pubchem.ncbi.nlm.nih.gov/compound/9822205
Set type: drug perturbation
Association: gene-small molecule associations by differential expression of gene following small molecule perturbation
Measurement: protein expression by mass spectrometry

High expression (100):
- NR1D2 (nuclear receptor subfamily 1 group D member 2)
- CNTLN (centlein)
- KAZN (kazrin, periplakin interacting protein)
- RNASEH1 (ribonuclease H1)
- ADK (adenosine kinase)
- FN1 (fibronectin 1)
- ADCY10 (adenylate cyclase 10)
- B4GALT3 (beta-1,4-galactosyltransferase 3)
- TPGS1 (tubulin polyglutamylase complex subunit 1)
- ZRANB1 (zinc finger RANBP2-type containing 1)
- PLEKHA4 (pleckstrin homology domain containing A4)
- F13A1 (coagulation factor XIII A chain)
- TTC38 (tetratricopeptide repeat domain 38)
- CHST15 (carbohydrate sulfotransferase 15)
- POLR3K (RNA polymerase III subunit K)
- HLA-F (major histocompatibility complex, class I, F)
- MGLL (monoglyceride lipase)
- TRMO (tRNA methyltransferase O)
- MYO15A (myosin XVA)
- NGFR (nerve growth factor receptor)
- MCTP2 (multiple C2 and transmembrane domain containing 2)
- MANEAL (mannosidase endo-alpha like)
- RNF26 (ring finger protein 26)
- ITGA7 (integrin subunit alpha 7)
- DDT (D-dopachrome tautomerase)
- NUDT1 (nudix hydrolase 1)
- SMTN (smoothelin)
- SPATA7 (spermatogenesis associated 7)
- PHLPP2 (PH domain and leucine rich repeat protein phosphatase 2)
- FAM53C (family with sequence similarity 53 member C)
- TGFB1I1 (transforming growth factor beta 1 induced transcript 1)
- TM2D3 (TM2 domain containing 3)
- TEN1 (TEN1 subunit of CST complex)
- ZNF445 (zinc finger protein 445)
- KLHL20 (kelch like family member 20)
- RFX2 (regulatory factor X2)
- F5 (coagulation factor V)
- CPA4 (carboxypeptidase A4)
- SAXO6 (stabilizer of axonemal microtubules 6)
- DDN (dendrin)
- IL17RB (interleukin 17 receptor B)
- ZKSCAN2 (zinc finger with KRAB and SCAN domains 2)
- MACC1 (MET transcriptional regulator MACC1)
- B4GAT1 (beta-1,4-glucuronyltransferase 1)
- CHSY3 (chondroitin sulfate synthase 3)
- TNFRSF12A (TNF receptor superfamily member 12A)
- PLA2G6 (phospholipase A2 group VI)
- TCEA2 (transcription elongation factor A2)
- ELK4 (ETS transcription factor ELK4)
- TNNI3 (troponin I3, cardiac type)
- SRCIN1 (SRC kinase signaling inhibitor 1)
- PIM3 (Pim-3 proto-oncogene, serine/threonine kinase)
- PDK2 (pyruvate dehydrogenase kinase 2)
- RGPD8 (RANBP2 like and GRIP domain containing 8)
- LDHD (lactate dehydrogenase D)
- CCP110 (centriolar coiled-coil protein 110)
- PARP8 (poly(ADP-ribose) polymerase family member 8)
- ZMYM6 (zinc finger MYM-type containing 6)
- ANO8 (anoctamin 8)
- STX1A (syntaxin 1A)
- NCOA1 (nuclear receptor coactivator 1)
- KMT2B (lysine methyltransferase 2B)
- FGFR1OP2 (FGFR1 oncogene partner 2)
- CUX2 (cut like homeobox 2)
- ZNF2 (zinc finger protein 2)
- SRRD (SRR1 domain containing)
- FAM185A (family with sequence similarity 185 member A)
- RHBDF1 (rhomboid 5 homolog 1)
- ANKRD24 (ankyrin repeat domain 24)
- ANKRD10 (ankyrin repeat domain 10)
- LTN1 (listerin E3 ubiquitin protein ligase 1)
- MOCS2 (molybdenum cofactor synthesis 2)
- CROCC2 (ciliary rootlet coiled-coil, rootletin family member 2)
- AXIN2 (axin 2)
- SESN1 (sestrin 1)
- G2E3 (G2/M-phase specific E3 ubiquitin protein ligase)
- ZNF3 (zinc finger protein 3)
- DENND2B (DENN domain containing 2B)
- DNAH14 (dynein axonemal heavy chain 14)
- TRAF3 (TNF receptor associated factor 3)
- CDKN1A (cyclin dependent kinase inhibitor 1A)
- IFNGR1 (interferon gamma receptor 1)
- MUL1 (mitochondrial E3 ubiquitin protein ligase 1)
- JMJD4 (jumonji domain containing 4)
- FXN (frataxin)
- DDX46 (DEAD-box helicase 46)
- TCP11L1 (t-complex 11 like 1)
- LOXL2 (lysyl oxidase like 2)
- RNF145 (ring finger protein 145)
- CCDC57 (coiled-coil domain containing 57)
- SAMD12 (sterile alpha motif domain containing 12)
- CDCA3 (cell division cycle associated 3)
- KSR2 (kinase suppressor of ras 2)
- PLEKHB1 (pleckstrin homology domain containing B1)
- EVL (Enah/Vasp-like)
- NPHP4 (nephrocystin 4)
- SERPINB8 (serpin family B member 8)
- TMEM64 (transmembrane protein 64)
- AMZ2 (archaelysin family metallopeptidase 2)
- TLCD4 (TLC domain containing 4)

Low expression (100):
ACVR2A, SLC25A37, BCOR, DOCK11, TNK2, GGACT, SPTB, FKBPL, OTC, BAIAP2, ARL14EPL, LGMN, MBNL2, BOK, ZNF362, LTO1, ZNF22, LRP12, ZFP62, ZNF226, PXN, ASAH1, TMC6, REV3L, CALHM2,
TSSC4, PDGFRL, C2CD3, PKNOX1, ZNF16, TOR1AIP2, HTD2, SGSH, FKTN, GATA6, ZNF428, PARD6A, ZFP64, TMEM63A, BMP8A, ANKS6, HMGN4, PGBD1, GLG1, FYN, H1-4, LIMCH1, CCDC9B, HMCN1, PLEKHJ1,
POFUT3, SHC4, TMSB10, H1-5, MISO1, LIME1, PRDM2, MCTS2, ST6GALNAC4, ZNF268, SLC25A52, ADIRF, NOS1, APEX2, FAM133B, MRPL34, HAPLN3, SEMA3A, HOXB9, NDUFA3, TDG, NLGN2, SLC16A10, MT-ND5, CDK11A,
ARL6IP4, FHIT, PLEKHG1, H1-2, ANAPC11, PTMA, MRPL57, MRPL54, APLF, HYAL2, ZNF740, QKI, MRPS18A, PSMB10, NDUFB3, MRPL30, UQCRQ, TMEM87B, CLASP1, PCSK9, LMBR1, CREG1, POLR1G, CCDC97, BBS10
